Gene list: Sivelestat (sodium tetrahydrate)_A498
Species: Homo sapiens
Database: Harmonizome dataset Tahoe Therapeutics Tahoe 100M Perturbation Atlas
Description: Sivelestat (sodium tetrahydrate) perturbation in A498 cell line (Tahoe Therapeutics)
Set type: drug perturbation
Association: gene-drug perturbation associations by differential expression of gene following drug perturbation
Measurement: gene expression by RNA-seq

Increased expression (100):
- FRMD4A (FERM domain containing 4A)
- ZCCHC7 (zinc finger CCHC-type containing 7)
- GPC6 (glypican 6)
- IGFBP3 (insulin like growth factor binding protein 3)
- SPARC (secreted protein acidic and cysteine rich)
- P4HB (prolyl 4-hydroxylase subunit beta)
- KCNMA1 (potassium calcium-activated channel subfamily M alpha 1)
- BIRC6 (baculoviral IAP repeat containing 6)
- NDRG1 (N-myc downstream regulated 1)
- SOD2 (superoxide dismutase 2)
- TRIO (trio Rho guanine nucleotide exchange factor)
- UBA6 (ubiquitin like modifier activating enzyme 6)
- FNDC3B (fibronectin type III domain containing 3B)
- PLK2 (polo like kinase 2)
- ABCA1 (ATP binding cassette subfamily A member 1)
- AKAP9 (A-kinase anchoring protein 9)
- SPAG9 (sperm associated antigen 9)
- ATP13A3 (ATPase 13A3)
- COG5 (component of oligomeric golgi complex 5)
- KMT2C (lysine methyltransferase 2C)
- SND1 (staphylococcal nuclease and tudor domain containing 1)
- TTC3 (tetratricopeptide repeat domain 3)
- CMIP (c-Maf inducing protein)
- DLG1 (discs large MAGUK scaffold protein 1)
- PABPC1 (poly(A) binding protein cytoplasmic 1)
- MSN (moesin)
- SCFD2 (sec1 family domain containing 2)
- GFPT1 (glutamine--fructose-6-phosphate transaminase 1)
- AGAP1 (ArfGAP with GTPase domain, ankyrin repeat and PH domain 1)
- ZFP36L1 (ZFP36 like 1 zinc finger CCCH-type)
- ADAM9 (ADAM metallopeptidase domain 9)
- COPA (coat protein complex I subunit alpha)
- RPS6KC1 (ribosomal protein S6 kinase C1)
- PTBP3 (polypyrimidine tract binding protein 3)
- ADAM10 (ADAM metallopeptidase domain 10)
- MDM2 (MDM2 proto-oncogene)
- PAX8 (paired box 8)
- ESYT2 (extended synaptotagmin 2)
- ARIH1 (ariadne RBR E3 ubiquitin protein ligase 1)
- RABGEF1 (RAB guanine nucleotide exchange factor 1)
- PDIA3 (protein disulfide isomerase family A member 3)
- CHST11 (carbohydrate sulfotransferase 11)
- PDIA6 (protein disulfide isomerase family A member 6)
- ITGAV (integrin subunit alpha V)
- COG6 (component of oligomeric golgi complex 6)
- TRAM1 (translocation associated membrane protein 1)
- NR3C1 (nuclear receptor subfamily 3 group C member 1)
- GIGYF2 (GRB10 interacting GYF protein 2)
- SRPK2 (SRSF protein kinase 2)
- ANKIB1 (ankyrin repeat and IBR domain containing 1)
- ATXN2 (ataxin 2)
- PRKCA (protein kinase C alpha)
- AKT3 (AKT serine/threonine kinase 3)
- NAV2 (neuron navigator 2)
- SEC31A (SEC31 homolog A, COPII component)
- HSP90B1 (heat shock protein 90 beta family member 1)
- MBNL2 (muscleblind like splicing regulator 2)
- USP34 (ubiquitin specific peptidase 34)
- PTK2 (protein tyrosine kinase 2)
- ZC3HAV1 (zinc finger CCCH-type containing, antiviral 1)
- FNIP1 (folliculin interacting protein 1)
- ASH1L (ASH1 like histone lysine methyltransferase)
- TPM3 (tropomyosin 3)
- VMP1 (vacuole membrane protein 1)
- UBE2H (ubiquitin conjugating enzyme E2 H)
- ACBD3 (acyl-CoA binding domain containing 3)
- SBF2 (SET binding factor 2)
- SPDYA (speedy/RINGO cell cycle regulator family member A)
- PSME4 (proteasome activator subunit 4)
- ADAM17 (ADAM metallopeptidase domain 17)
- PLIN2 (perilipin 2)
- YWHAG (tyrosine 3-monooxygenase/tryptophan 5-monooxygenase activation protein gamma)
- PCBP2 (poly(rC) binding protein 2)
- PHLDA1 (pleckstrin homology like domain family A member 1)
- MAP1B (microtubule associated protein 1B)
- CNOT1 (CCR4-NOT transcription complex subunit 1)
- CADPS2 (calcium dependent secretion activator 2)
- STOM (stomatin)
- PDXDC1 (pyridoxal dependent decarboxylase domain containing 1)
- AP1G1 (adaptor related protein complex 1 subunit gamma 1)
- UBR5 (ubiquitin protein ligase E3 component n-recognin 5)
- IQGAP1 (IQ motif containing GTPase activating protein 1)
- CALR (calreticulin)
- PTPRJ (protein tyrosine phosphatase receptor type J)
- RNF220 (ring finger protein 220)
- LPP (LIM domain containing preferred translocation partner in lipoma)
- IBTK (inhibitor of Bruton tyrosine kinase)
- ZBTB20 (zinc finger and BTB domain containing 20)
- VPS53 (VPS53 subunit of GARP complex)
- SUCO (SUN domain containing ossification factor)
- CDK13 (cyclin dependent kinase 13)
- MYADM (myeloid associated differentiation marker)
- KDM4C (lysine demethylase 4C)
- EPRS1 (glutamyl-prolyl-tRNA synthetase 1)
- UBAP2 (ubiquitin associated protein 2)
- CLTC (clathrin heavy chain)
- SF3B1 (splicing factor 3b subunit 1)
- CSNK1A1 (casein kinase 1 alpha 1)
- ASAP1 (ArfGAP with SH3 domain, ankyrin repeat and PH domain 1)
- CREB3L2 (cAMP responsive element binding protein 3 like 2)

Decreased expression (100):
- TMSB10 (thymosin beta 10)
- FTL (ferritin light chain)
- CXCL8 (C-X-C motif chemokine ligand 8)
- HSPA5 (heat shock protein family A (Hsp70) member 5)
- VIM (vimentin)
- NAMPT (nicotinamide phosphoribosyltransferase)
- TPT1 (tumor protein, translationally-controlled 1)
- GAPDH (glyceraldehyde-3-phosphate dehydrogenase)
- MT2A (metallothionein 2A)
- RPL26 (ribosomal protein L26)
- RPLP1 (ribosomal protein lateral stalk subunit P1)
- RPL35A (ribosomal protein L35a)
- ASPH (aspartate beta-hydroxylase)
- RPS6 (ribosomal protein S6)
- RPLP2 (ribosomal protein lateral stalk subunit P2)
- CCL2 (C-C motif chemokine ligand 2)
- RPS8 (ribosomal protein S8)
- RPL23 (ribosomal protein L23)
- ARL6IP1 (ARL6 interacting reticulophagy regulator 1)
- RPS4X (ribosomal protein S4 X-linked)
- RPS19 (ribosomal protein S19)
- RPS24 (ribosomal protein S24)
- RPL19 (ribosomal protein L19)
- RPL34 (ribosomal protein L34)
- RPL12 (ribosomal protein L12)
- NAP1L1 (nucleosome assembly protein 1 like 1)
- HNRNPA2B1 (heterogeneous nuclear ribonucleoprotein A2/B1)
- HMGB1 (high mobility group box 1)
- G0S2 (G0/G1 switch 2)
- CD44 (CD44 molecule (IN blood group))
- HLA-B (major histocompatibility complex, class I, B)
- RPS27A (ribosomal protein S27a)
- RPL30 (ribosomal protein L30)
- HSPB1 (heat shock protein family B (small) member 1)
- TFPI (tissue factor pathway inhibitor)
- RPL37A (ribosomal protein L37a)
- RPL35 (ribosomal protein L35)
- HSP90AA1 (heat shock protein 90 alpha family class A member 1)
- RPL9 (ribosomal protein L9)
- PTMA (prothymosin alpha)
- RPS20 (ribosomal protein S20)
- EIF1 (eukaryotic translation initiation factor 1)
- RPL28 (ribosomal protein L28)
- RPL7 (ribosomal protein L7)
- RACK1 (receptor for activated C kinase 1)
- RRBP1 (ribosome binding protein 1)
- B2M (beta-2-microglobulin)
- RAD21 (RAD21 cohesin complex component)
- RPS12 (ribosomal protein S12)
- RPL37 (ribosomal protein L37)
- RPLP0 (ribosomal protein lateral stalk subunit P0)
- RPS2 (ribosomal protein S2)
- COTL1 (coactosin like F-actin binding protein 1)
- RPL31 (ribosomal protein L31)
- ANXA2 (annexin A2)
- RPL11 (ribosomal protein L11)
- RPL36 (ribosomal protein L36)
- S100A10 (S100 calcium binding protein A10)
- RPS17 (ribosomal protein S17)
- OSMR (oncostatin M receptor)
- LGALS1 (galectin 1)
- S100A9 (S100 calcium binding protein A9)
- VCL (vinculin)
- RPS21 (ribosomal protein S21)
- RPL38 (ribosomal protein L38)
- DDIT4 (DNA damage inducible transcript 4)
- PLOD2 (procollagen-lysine,2-oxoglutarate 5-dioxygenase 2)
- RPL36A (ribosomal protein L36a)
- ACTG1 (actin gamma 1)
- RPS5 (ribosomal protein S5)
- PRDX1 (peroxiredoxin 1)
- PALM2AKAP2 (PALM2 and AKAP2 fusion)
- RPS3 (ribosomal protein S3)
- UQCRB (ubiquinol-cytochrome c reductase binding protein)
- DCBLD2 (discoidin, CUB and LCCL domain containing 2)
- GNAS (GNAS complex locus)
- RPL7A (ribosomal protein L7a)
- RPS16 (ribosomal protein S16)
- RPS27 (ribosomal protein S27)
- HSPD1 (heat shock protein family D (Hsp60) member 1)
- CAVIN1 (caveolae associated protein 1)
- SEC61G (SEC61 translocon subunit gamma)
- COXFA4 (cytochrome c oxidase associated subunit FA4)
- COX4I1 (cytochrome c oxidase subunit 4I1)
- RPS14 (ribosomal protein S14)
- HMGB2 (high mobility group box 2)
- RPL27 (ribosomal protein L27)
- ARF1 (ARF GTPase 1)
- KLF6 (KLF transcription factor 6)
- RPL17-C18orf32 (RPL17-C18orf32 readthrough)
- ABTB2 (ankyrin repeat and BTB domain containing 2)
- RPL32 (ribosomal protein L32)
- HLA-C (major histocompatibility complex, class I, C)
- STK17A (serine/threonine kinase 17a)
- RIPK2 (receptor interacting serine/threonine kinase 2)
- SEMA4B (semaphorin 4B)
- RPL18 (ribosomal protein L18)
- IFI16 (interferon gamma inducible protein 16)
- NME2 (NME/NM23 nucleoside diphosphate kinase 2)
- CP (ceruloplasmin)
